Organism: Homo sapiens
Source: Enrichr library RNAseq Automatic GEO Signatures Human
Set type: genes differentially expressed between conditions of a GEO RNA-seq study

Up-regulated or higher (250):
AARS1, ABT1, ACAT1, ACO1, ACTB, AFG3L2, AHSA1, ALDH18A1, ANAPC1, ANAPC7, ANKRD11, ANXA7, ASNS, ATP5PB, B4GALT1, BECN1, BICD2, BIRC5, BMS1, BOD1, BRPF1, C1QBP, C2CD2, C8orf33, C9orf78,
CABLES1, CASC3, CCDC43, CCT3, CCT5, CDCA7L, CDK6, CEP20, CERK, CMSS1, COPG2, COTL1, CTH, CTTN, CUL4A, DDX21, DENND5A, DENR, DFFA, DHX34, DIO2, DKC1, DNAAF5, DPH3, EEF1D,
EIF3B, EIF3F, EIF4A1, EIF4A2, EIF4B, EIF5A, ELP1, EMC1, ENOX2, ENSA, EPDR1, EPN1, EPRS1, ERLIN1, ERLIN2, FAM32A, FARSB, FECH, FKRP, FNBP4, FOXP4, G3BP2, GALNT1, GALNT2, GARS1,
GATAD2A, GK5, GNB1L, GNL3, GNPDA1, GTF3A, GTF3C3, GTPBP4, GXYLT1, HABP4, HACL1, HDGF, HEATR1, HEXIM1, HNRNPA0, HNRNPM, HSDL2, HSF2, HSP90AA1, HSP90AB1, HSPA9, HSPD1, IARS1, IER3IP1, INTS10,
INTS13, IPO11, IPO5, IPO8, ISG20L2, ITPA, ITPR1, JDP2, KARS1, KIF1C, KLHDC10, KLHL4, KRR1, LARP1, LARS1, LYAR, LYRM4, MAK16, MAPKAP1, MCCC1, MCCC2, METTL16, MFN1, MRFAP1, MRPL45,
MRPS27, MT1E, MTHFD2, MTSS2, MYBBP1A, MYO5A, NAT10, NCBP3, NELFCD, NFE2L1, NIBAN1, NLE1, NLN, NMD3, NME1, NOLC1, NPM1, NUDC, NUDCD3, NUDT3, OPA1, PABPC1, PAFAH1B2, PAK1IP1, PDCD11,
PERP, PES1, PHF5A, PHGDH, PIGU, PIR, PLA2G12A, PLCB4, PLEKHB2, PLK1, PLRG1, POFUT2, POLR2C, POLR2D, POP1, PPID, PPP1R14B, PPP1R9B, PPP3CB, PPT1, PRELID1, PRKAR2A, PRPF19, PRPF8, PSAT1,
PTBP2, PTPN11, PUS7, RABEPK, RAC1, RBM19, RBM3, RCC1, RCC1L, RIOK1, RNPS1, RPL11, RPL26L1, RPL5, RPL7L1, RPSA, RPUSD4, RUVBL1, SARS1, SF3A3, SF3B2, SF3B3, SGTA, SH3PXD2A, SHLD2,
SLC3A2, SLC7A5, SMARCA4, SMYD5, ST13, STRAP, SUPT16H, SYBU, SZRD1, TAF15, TANGO6, TATDN1, TCOF1, TDG, TFAP4, THBS1, THOC7, TMED9, TNPO3, TOMM22, TOMM40, TOP2B, TPD52L2, TPM2, TPM4,
TRIB3, TUBA1C, TXNDC12, UBE3A, UBE4B, UBLCP1, UBP1, USP22, UTP20, VOPP1, VPS53, WBP11, WDR1, WDR3, WDR73, XPC, XPR1, YARS1, ZCCHC3, ZDHHC7, ZKSCAN1, ZNF146, ZNF544, ZNF664, ZW10

Down-regulated or lower (250):
ZSWIM8, HELZ2, NADK, ASPH, PLAAT4, DLST, MXD1, XAF1, FKBP10, AQP3, LIG1, STAT1, NMNAT2, RP2, RETSAT, TRIM25, IRF7, IFIT3, TMEM129, POLD1, WNT5A, PARP10, LDLR, DDX60L, APOL1,
GTPBP1, WDR81, TRIM22, ITGA3, ITGA5, WARS1, SON, ATG2A, KLHL42, ISG15, LAMA5, TAPBP, MBNL2, AGRN, RNF31, FAM222B, STARD4, C1S, PLXND1, SAMD9, APEH, B4GALT5, CDKN1A, EFCAB14, OAS2,
SERP1, ACSS2, SLC44A2, PLAAT2, SCYL1, DHX58, FASN, SLC12A4, IFI44L, INSIG1, IFIT1, WIPF2, APOBEC3C, SCD, CORO1B, BTN3A2, MADD, DDB2, DDX60, MET, ZC3HAV1, LMBRD2, PLSCR4, HLA-C, HYOU1,
TPP1, AXL, NCOA7, RB1CC1, PARP9, TXNIP, IFIH1, PLEKHA4, ALDH16A1, GPRC5A, RBCK1, PIH1D1, UNC13D, SLC15A3, CCSAP, HLA-B, FURIN, GNPTAB, MLLT6, MEGF8, GBP3, NPTN, TAP1, PDZD2, MEF2A,
NCF2, CASKIN2, HERC6, PITPNM1, ITPR3, TAP2, IFI27, CERCAM, PSCA, HLA-F, HSPG2, STAT2, FLII, UBE2L6, PARP12, SLC5A3, MYO19, DBNL, PDLIM7, IFI35, EXT1, TGFBR2, COBLL1, MX2, APOL6,
TNS4, IFITM1, DRAM1, SP100, GAA, CNTNAP1, IFIT2, OAS3, QARS, HECTD3, MED12, RAB5B, TRANK1, OAS1, STS, HERC5, TRIM14, SAMHD1, EPS8L2, SOD2, PLXNB2, NPR1, PLOD2, PGRMC1, MAN2B1,
C1R, RTL10, GUSB, VARS1, MICALL1, MOV10, LLGL1, PSMB9, MCMBP, MED15, H1-0, LPCAT3, GNAI2, DMPK, GNA13, PLOD1, PEX6, FN1, C3, PARP14, DNMT1, ISG20, SAMD9L, REEP3, EHBP1L1,
AGPAT3, NMI, ADAM17, GDF15, MELTF, CFB, SLCO4A1, MYO1G, GNG10, RSAD2, TMED7, HDAC6, TMEM123, ABCC3, ECM1, RIGI, ADGRE5, SLC25A23, HR, SYPL1, HACD3, USP18, PLAGL1, HLA-E, PLSCR1,
FTSJ1, TINAGL1, RNF168, SLC12A3, FADS1, ADAMTSL4, TCIRG1, PORCN, MSMO1, G6PD, ATP1A1, CD68, IPO9, GTPBP2, ABCB6, STING1, BTN3A1, MCOLN1, DTX3L, ATP1B1, ITGB4, COQ10B, CALCOCO1, AIDA, ADCY6,
SLC71A1, TRIM69, DVL2, ABTB1, TMEM63B, EIF4EBP2, NFKB2, AGFG2, STEAP4, LAMB2, ZNFX1, TRIM21, SREBF1, SLC37A4, CPNE1, ARAP1, OASL, FOXRED1, BTN3A3, SHFL, PTBP3, OBSL1, ALDH3A1, TP53INP2, IRF9

Gene list: Change Rnf168 Knocking Nec GSE118532 1
Study: GSE118532
